Gene set: BRD-K21025364_NVP-TAE226_HT29_24_h_0.04_um
Species: Homo sapiens
Database: Harmonizome dataset LINCS L1000 CMAP Signatures of Differentially Expressed Genes for Small Molecules
Set type: small molecule perturbation
Association: gene-small molecule associations by differential expression of gene following small molecule perturbation
Measurement: gene expression by L1000 assay

Increased expression (43):
- 1060P11.3
- ADGRG6 (adhesion G protein-coupled receptor G6)
- ALDH2 (aldehyde dehydrogenase 2 family member)
- APOD (apolipoprotein D)
- ATP9A (ATPase phospholipid transporting 9A)
- BEX1 (brain expressed X-linked 1)
- C1RL (complement C1r subcomponent like)
- CD69 (CD69 molecule)
- CLPX (caseinolytic mitochondrial matrix peptidase chaperone subunit X)
- ERBB3 (erb-b2 receptor tyrosine kinase 3)
- FBLN1 (fibulin 1)
- FCGBP (Fc gamma binding protein)
- FOXN3 (forkhead box N3)
- FOXO4 (forkhead box O4)
- FZD2 (frizzled class receptor 2)
- GNB5 (G protein subunit beta 5)
- GSN (gelsolin)
- IFI27 (interferon alpha inducible protein 27)
- KRAS (KRas proto-oncogene, GTPase)
- MAN1A1 (mannosidase alpha class 1A member 1)
- MAOA (monoamine oxidase A)
- MFAP5 (microfibril associated protein 5)
- MVP (major vault protein)
- NUPR1 (nuclear protein 1, transcriptional regulator)
- ORAI3 (ORAI calcium release-activated calcium modulator 3)
- PBXIP1 (PBX homeobox interacting protein 1)
- PCP4 (Purkinje cell protein 4)
- PEG3 (paternally expressed 3)
- PIK3IP1 (phosphoinositide-3-kinase interacting protein 1)
- PLAC8 (placenta associated 8)
- PLPP3 (phospholipid phosphatase 3)
- PROM1 (prominin 1)
- SELENOP (selenoprotein P)
- SERPINB1 (serpin family B member 1)
- SESN1 (sestrin 1)
- SLC2A3 (solute carrier family 2 member 3)
- SRC (SRC proto-oncogene, non-receptor tyrosine kinase)
- TFF3 (trefoil factor 3)
- TST (thiosulfate sulfurtransferase)
- TUBA1A (tubulin alpha 1a)
- VGLL4 (vestigial like family member 4)
- WDTC1 (WD and tetratricopeptide repeats 1)
- YPEL5 (yippee like 5)

Decreased expression (24):
- ACP3 (acid phosphatase 3)
- EIF5 (eukaryotic translation initiation factor 5)
- TREM1 (triggering receptor expressed on myeloid cells 1)
- BCAT1 (branched chain amino acid transaminase 1)
- PHLDA2 (pleckstrin homology like domain family A member 2)
- EMP3 (epithelial membrane protein 3 (MAM blood group))
- MARCO (macrophage receptor with collagenous structure)
- S100A9 (S100 calcium binding protein A9)
- RPS4Y1 (ribosomal protein S4 Y-linked 1)
- VDAC1 (voltage dependent anion channel 1)
- TFAP2B (transcription factor AP-2 beta)
- MAL (mal, T cell differentiation protein (MAL blood group))
- RPL38 (ribosomal protein L38)
- THBS1 (thrombospondin 1)
- FOSL1 (FOS like 1, AP-1 transcription factor subunit)
- SCEL (sciellin)
- PHLDA1 (pleckstrin homology like domain family A member 1)
- C6orf62 (chromosome 6 open reading frame 62)
- CRIP2 (cysteine rich protein 2)
- ACSL1 (acyl-CoA synthetase long chain family member 1)
- CCNA2 (cyclin A2)
- KLK6 (kallikrein related peptidase 6)
- PAICS (phosphoribosylaminoimidazole carboxylase and phosphoribosylaminoimidazolesuccinocarboxamide synthase)
- PLK1 (polo like kinase 1)
